Set: Naproxen Chemoprevention Lynch Mucosa GSE144381 1
Species: Homo sapiens
Database: Enrichr library RNAseq Automatic GEO Signatures Human
Study: GSE144381
Set type: genes differentially expressed between conditions of a GEO RNA-seq study

Up-regulated or higher (250):
ABCA3, ABTB3, AC009133.22, AC010970.2, AC011330.5, ACTBP1, ADRA2A, AGRN, AHNAK2, AJUBA, ANKRD1, ANKRD30BL, ANKRD36C, ANXA10, AP005901.1, AP1S3, APBB2, AQP5, ARHGAP29, ARHGDIG, ASIC1, ASPHD1, ATP11A, BBC3, BCAN,
BMP7, BNIP3, BORCS5, BRD3OS, C13orf42, C5orf46, CACNG4, CALB1, CASKIN1, CBARP, CBX4, CCDC85B, CD109, CD70, CDC42EP2, CDH3, CDKN2A, CDR2L, CEMIP, CFAP251, CHPF, CILP2, CITED4, CLDN1, CLDN10,
CLDN2, CNNM1, CREG2, CTXN1, DBN1, DCBLD2, DDI2, DDIT4, DHFRP1, DKK1, DPYSL2, DSC3, DUSP14, DUSP4, EEPD1, ELFN2, ENTREP3, EPDR1, EPHX4, EPOP, ETV4, ETV5, FADS1, FAM131B, FAM89A,
FBXL16, FBXO2, FBXO21, FGF18, FGF2, FGF23, FOSL1, FOXC1, FOXK1, FOXQ1, FRMD5, GABRP, GAMT, GDF15, GJA3, GLS2, GNPAT, GPC1, GREB1L, GRHL1, GRIN2B, GULP1, HABP4, HAGHL, HOMER1,
HOMER2, HOXB8, HS3ST1, HSPA4L, IGFBP1, ISYNA1, ITGA2, ITGB8, JAG2, KIAA1549, KIAA1958, KIF3C, KIFC3, KLK10, KLK6, KLK7, KLK8, KRT13, KRT23, KRT6B, KRT7, KRT80, LATS2, LEMD1, LINC03040,
LMTK3, LPCAT1, LRATD2, LRRC73, MACC1, MAOB, MARK4, MDFI, MET, METRN, MEX3D, MID1IP1, MMP7, MSI2, MSLN, MSX2, MTAP, MTCL1, NEFL, NICOL1, NMNAT2, NTSR1, ONECUT3, OTUB2, PACSIN3,
PADI1, PALD1, PDE10A, PDK3, PHGDH, PHKA1, PHLDA1, PHLDA3, PIP5KL1, PLAAT3, PLEKHN1, PNPLA3, POMK, PPL, PPM1H, PPM1J, PROSER2, PRR7, PRSS2, PSAPL1, PSAT1, PTCHD4, PTPN14, PTPRU, RAB3B,
RAB6B, RAMP1, RASGRF2, REEP6, REN, RHPN1, RNF217, RP11-408P14.1, RP11-460N11.2, RP11-515E23.1, RP11-599B13.6, RPE65, RTN4R, SAV1, SCD5, SCGB3A2, SEC14L2, SERPINB7, SFTA2, SH2D5, SH3TC2, SIX4, SLC35F3, SLC4A11, SLC6A20,
SLC7A5, SLCO1B3, SLCO4A1, SMIM10L2A, SMOC1, SMYD3, SNCG, SNTB1, SOX12, SOX9, SPIRE1, SPNS2, SPTBN2, STC2, SYT12, SYT9, TACSTD2, TCN1, TESC, TGFA, TM7SF2, TMEM132A, TNFRSF10B, TNFRSF10C, TNFSF15,
TNFSF9, TOR1AIP2, TPD52L1, TPSP2, TRERF1, TRIB3, TRIM16, TRNP1, TSPAN5, TTC9, TUBB3, TXNRD3, UBASH3B, UBE2H, UBTD1, WIPF3, WNT7A, WNT7B, WWC2, XKR6, ZBED6, ZFPM1, ZNF114, ZNF488, ZNF628

Down-regulated or lower (250):
CAPN13, SPARC, LHFPL6, HLA-DRA, ADGRA2, ELAPOR1, REP15, FOXF1, IGLC2, UNC5C, ITGA9, LPAR1, MAPK10, ABCA8, GFI1, EFCC1, GPR15LG, FMOD, HUNK, NFASC, SIRPA, IL10RA, APBA1, TRIM3, AEBP1,
MATN2, ELMO1, CD200, CD93, SALL1, PLXND1, RFTN1, HLA-DPA1, LSP1, FCGBP, TMEM119, CDH5, KCNA3, LDB2, SLC16A2, MPP1, SH3RF3, JAM3, ARHGAP24, IFFO1, COL1A2, COL15A1, VWF, CARD6, PLXDC2,
RAB27A, SEPTIN4, OLFML3, C1R, HLA-DPB1, TSPAN11, CYGB, NPR2, CA1, PECAM1, EDN3, PDGFRB, COL5A1, SLC24A3, TTC39A, CCL14, CD4, PLAT, RTL5, CD74, CXCL12, EFEMP1, GYPC, LAPTM5, TMEM176B,
SPIB, TNS2, VAV3, FERMT3, COL5A2, GOLM1, IGKC, STMN2, WIPF1, ANO7, DOCK10, RFX6, ACVRL1, SYNE1, ENG, IL1R1, EPB41L3, HOXB13, ATP2A3, FN1, HEPACAM2, ST6GALNAC6, SLAMF7, ENTREP2, COL3A1,
PTGS1, TOX, CD34, IRAG1, JAML, STARD5, IGHA2, COL14A1, FBN1, APLNR, NCKAP1L, ADAMDEC1, PARM1, TRO, AQP1, GIMAP6, SERPING1, TMEM98, VIM, CHP2, OR7E47P, FBLN5, TXNDC15, GGT5, COXFA4L3,
PIK3R5, DENND2A, CLCA1, WFDC1, ZG16, PLVAP, CBFA2T3, FBXL7, COL1A1, HEY1, FRZB, ID2, LCP2, CDH11, SERPINA1, RHOJ, CNRIP1, MFAP4, ADA2, CTSS, ATOH1, IGHV3-23, TCF21, CACNA2D4, ITIH5,
PDE2A, GLIPR2, FLI1, CLMP, SELENOP, CLEC14A, ABI3, LOXL2, PCDH18, GIMAP8, SCARA5, ATP8B2, FLT1, MYO1A, CSF1, GIMAP4, NXPE4, MEIS1, NLRP1, PIK3R6, CDHR1, NDRG2, LPXN, IL1R2, ST6GALNAC1,
FMNL3, POU2AF1, CRMP1, CHGA, JCHAIN, RAB15, TCEA3, BIN2, ROBO4, SEMA4A, SNAI2, SLC9A9, FAT4, FRMD4A, ERG, SPARCL1, ATP2C2, DCN, S1PR1, CXCL14, CPM, CSF1R, CPQ, TXNDC11, IGHA1,
KCNMA1, LAIR1, CHST11, ZEB2, COL6A3, FGD5, B3GNT7, ARHGAP31, KDR, KCNN3, TMT1A, RCSD1, DIPK2B, LAMA2, MAGEH1, NEURL1, ADH1C, MYO7A, A2M, EFS, GNA14, MAOA, ARSB, RCAN2, TENT5C,
ITGA8, SELENBP1, NPIPB3, MPEG1, COL6A2, HSD11B2, PID1, MMP2, ADAMTS2, PTN, CA2, NKX2-3, CTSK, PREX1, C1S, RTN1, JAM2, IL2RG, TBX2, TSHZ3, MTMR11, SHE, TMEM273, TSPAN7, VSTM4
